FRS3
Homo sapiens, Harmonizome dataset CM4AI KOLF21J CRISPRi Gene Perturbation Atlas

fibroblast growth factor receptor substrate 3. This gene encodes a substrate for the fibroblast growth factor receptor. The encoded protein is found in the peripheral plasma membrane and links fibroblast growth factor receptor stimulation to activators of Ras. The encoded protein down-regulates extracellular regulated kinase 2 through direct binding. [provided by RefSeq, Jul 2013] (NCBI Entrez Gene Database, 10817)

Set type: gene perturbation
Association: gene-gene perturbation associations by differential expression of gene A following perturbation of gene B
Measurement: gene expression by RNA-seq

Increased expression (232):
OR6A2, CSF1, TMEM253, MLC1, EPHX4, MCHR1, PDE1B, RAD51AP2, TGFB3, TMEM190, IMPG2, CLEC6A, CDHR4, BEST1, CPB2, FGF8, CD96, MAG, CDH22, DRC5, SPATA31G1, CFHR3, GPR4, SLC25A41, WT1,
AADACL3, HNF4A, MS4A4A, MRPL53, HTR6, FAM167A, DPEP2, HES4, ZNF492, COLEC10, CELF3, MAGEA3, KCNJ9, TNC, AVP, TTLL2, FABP12, CRIP1, C8orf74, KYNU, SHE, COPZ2, PNOC, OR1L8, C1orf146,
UCN2, NEU4, ASPG, SHCBP1L, FLI1, UNC45B, TRPV5, GUCY2F, GUCY2D, HBB, LOC124906892, PABIR2, SPATS1, PNLIPRP2, FMO2, FMOD, IGSF23, ASB9, GRAP, ARL14EPL, CPHXL2, LORICRIN, CBY2, LRTM3, C3orf85,
WASH8P, PRRT1B, H3C13, SPAAR, RHEX, ARMH2, TENT5D, OSTN, DLK1, ANXA10, AXDND1, CLDN5, PCDHA2, THUMPD3, LIPJ, ERAS, NSMCE1, SLC22A14, MYH13, SH3TC2, TBX3, IL16, PXDC1, NPIPB8, OR2D2,
OOSP1, UTS2, EXOC3L1, KCNT1, C1QTNF8, P2RY8, FAM120A, RAD21L1, CST7, HCRT, GSTT2B, BTNL2, SCML4, SPATA3, CLEC4G, FIBIN, MUCL1, GNA15, GFI1B, ACSM4, IL12A, HSPB7, ZMYND10, CEACAM16, KRT17,
SLC40A1, GPR61, VAX2, A3GALT2, TEKT2, KISS1, PPP1R14C, CITED1, RSRC2, DRC1, ADRA2A, GOLGA8N, GOLGA8R, RIIAD1, CFP, NLRP14, ITGAM, FSD1L, IBSP, GRIN3A, P2RX1, EGR2, KLK6, VRTN, TF,
NTN5, DLX1, PRH2, DAW1, UFSP1, OR14A16, COL22A1, ASCL5, IL17B, KCNK15, NAT16, SSX3, CD8A, SPDYE2B, PRAP1, IFNE, ST18, ACAN, PSD2, MT1M, CPLX1, HLA-DPA1, DUOX2, NUTM2B, TPPP,
NWD2, SLC10A6, ADGRF5, ITIH6, RASGRF1, PTGS1, ROM1, VPREB3, TPGS1, GYG1, SV2A, UBAC2, MRPL43, CHTOP, MAPK10, RTL5, DHH, C10orf67, OTUD5, CARD11, CBLC, CYB561D2, DNASE2, BABAM1, BORA,
SLC44A3, RBFOX1, LSM12, PANO1, THRAP3, ARIH1, CD177, OPRD1, MLEC, NRDE2, ZNF223, FLYWCH2, DIPK1B, SLIT2, SHTN1, ARHGEF35, ADAMTS3, EIF3B, GMPR2, NRL, PEA15, TXNDC12, TACC3, ACTR6, WWC3,
TCF4, CD55, ESCO1, GLUD1, SELENOO, COG5, SLC27A6

Decreased expression (100):
- SMAD2 (SMAD family member 2)
- SLC35F4 (solute carrier family 35 member F4)
- ARHGEF25 (Rho guanine nucleotide exchange factor 25)
- IGSF21 (immunoglobin superfamily member 21)
- STK31 (serine/threonine kinase 31)
- GLYCTK (glycerate kinase)
- OPLAH (5-oxoprolinase, ATP-hydrolysing)
- SLC15A5 (solute carrier family 15 member 5)
- CDKN2D (cyclin dependent kinase inhibitor 2D)
- CPT1B (carnitine palmitoyltransferase 1B)
- OR2B6 (olfactory receptor family 2 subfamily B member 6)
- GARIN1A (golgi associated RAB2 interactor 1A)
- CACNA1F (calcium voltage-gated channel subunit alpha1 F)
- NNT (nicotinamide nucleotide transhydrogenase)
- SPDYE21 (speedy/RINGO cell cycle regulator family member E21)
- CA1 (carbonic anhydrase 1)
- IFI6 (interferon alpha inducible protein 6)
- ADH4 (alcohol dehydrogenase 4 (class II), pi polypeptide)
- RASIP1 (Ras interacting protein 1)
- PKP1 (plakophilin 1)
- MUC6 (mucin 6, oligomeric mucus/gel-forming (gene/pseudogene))
- NCMAP (non-compact myelin associated protein)
- DEPP1 (DEPP autophagy regulator 1)
- SMIM36 (small integral membrane protein 36)
- RASD2 (RASD family member 2)
- PARVG (parvin gamma)
- GINS2 (GINS complex subunit 2)
- NPFF (neuropeptide FF-amide peptide precursor)
- DUS2 (dihydrouridine synthase 2)
- CFAP43 (cilia and flagella associated protein 43)
- CCDC92 (coiled-coil domain containing 92)
- GOLGA6L4 (golgin A6 family like 4)
- IFT20 (intraflagellar transport 20)
- PLCXD3 (phosphatidylinositol specific phospholipase C X domain containing 3)
- KLHL35 (kelch like family member 35)
- HACD4 (3-hydroxyacyl-CoA dehydratase 4)
- PAFAH1B1 (platelet activating factor acetylhydrolase 1b regulatory subunit 1)
- TRAF3IP3 (TRAF3 interacting protein 3)
- ZNF497 (zinc finger protein 497)
- CDHR2 (cadherin related family member 2)
- FBXO32 (F-box protein 32)
- ADRA1A (adrenoceptor alpha 1A)
- C11orf96 (chromosome 11 open reading frame 96)
- IL21R (interleukin 21 receptor)
- TEX11 (testis expressed 11)
- C22orf15 (chromosome 22 open reading frame 15)
- ZNF774 (zinc finger protein 774)
- KLHL25 (kelch like family member 25)
- ZBED6 (zinc finger BED-type containing 6)
- NLRP7 (NLR family pyrin domain containing 7)
- DCST2 (DC-STAMP domain containing 2)
- TIGD3 (tigger transposable element derived 3)
- ICAM4 (intercellular adhesion molecule 4 (Landsteiner-Wiener blood group))
- PAQR6 (progestin and adipoQ receptor family member 6)
- CBR3 (carbonyl reductase 3)
- FAM156A (family with sequence similarity 156 member A)
- ABCB4 (ATP binding cassette subfamily B member 4)
- SSUH2 (ssu-2 homolog)
- HCN2 (hyperpolarization activated cyclic nucleotide gated potassium and sodium channel 2)
- SLCO4A1 (solute carrier organic anion transporter family member 4A1)
- LARS2 (leucyl-tRNA synthetase 2, mitochondrial)
- POM121C (POM121 transmembrane nucleoporin C)
- ZNF211 (zinc finger protein 211)
- MOK (MOK protein kinase)
- TAF9 (TATA-box binding protein associated factor 9)
- AOX1 (aldehyde oxidase 1)
- EPG5 (ectopic P-granules 5 autophagy tethering factor)
- SEC23A (SEC23 homolog A, COPII component)
- MALSU1 (mitochondrial assembly of ribosomal large subunit 1)
- HINT2 (histidine triad nucleotide binding protein 2)
- TEC (tec protein tyrosine kinase)
- NATD1 (N-acetyltransferase domain containing 1)
- EVI2B (ecotropic viral integration site 2B)
- CENPW (centromere protein W)
- DNMT3A (DNA methyltransferase 3 alpha)
- CACNA1H (calcium voltage-gated channel subunit alpha1 H)
- PTGES3L (prostaglandin E synthase 3 like)
- USP27X (ubiquitin specific peptidase 27 X-linked)
- AHNAK (AHNAK nucleoprotein)
- BMP1 (bone morphogenetic protein 1)
- PIPOX (pipecolic acid and sarcosine oxidase)
- NCAM2 (neural cell adhesion molecule 2)
- ANTXR2 (ANTXR cell adhesion molecule 2)
- MAZ (MYC associated zinc finger protein)
- ZNF723 (zinc finger protein 723)
- FIGN (fidgetin, microtubule severing factor)
- MRPL40 (mitochondrial ribosomal protein L40)
- ABHD12 (abhydrolase domain containing 12, lysophospholipase)
- ATF6 (activating transcription factor 6)
- HSPH1 (heat shock protein family H (Hsp110) member 1)
- ANAPC2 (anaphase promoting complex subunit 2)
- CLC (Charcot-Leyden crystal galectin)
- NME8 (NME/NM23 family member 8)
- MTARC1 (mitochondrial amidoxime reducing component 1)
- TMPO (thymopoietin)
- CCDC80 (coiled-coil domain containing 80)
- PPP1R2 (protein phosphatase 1 regulatory inhibitor subunit 2)
- PCBP3 (poly(rC) binding protein 3)
- FRA10AC1 (FRA10A associated CGG repeat 1)
- GLIPR1L1 (GLIPR1 like 1)
